Organism: Homo sapiens
Source: CM4AI KOLF21J CRISPRi Gene Perturbation Atlas, Harmonizome

Up-regulated genes (167):
PBOV1, IFT172, SCPPPQ1, ERVFRD-1, SLC9A2, PTH, MOBP, SLC35D2, CELA3A, CLEC7A, CEACAM21, SLC6A2, CYP2C19, STAR, LHX5, CLEC9A, PHOX2A, TBX15, SCGB1D4, COL22A1, GPAT2, TMPRSS11D, KCTD10, ALX4, RTL5,
IL37, PPP1R3A, GAL3ST1, EDAR, DMBT1, ALPG, CBLL1, CARMIL3, TMEM207, LIPN, MAS1, MED15, CHST9, CALN1, A3GALT2, HLF, CTAG2, ANKRD22, LOC128125816, FOXQ1, TMEM191B, NUDT9, MS4A4A, TREX2, RBPJL,
ZNF598, LRRC31, SLC5A1, ACOT4, MMP27, SPAG8, CLEC12A, SEPTIN14, CIMAP1B, MCM7, ZNF398, TMEM238L, CPA3, SLC35A2, H1-2, IFNE, NANOGNB, COX6A2, CMIP, TDRD9, MAGEB1, PRDM8, TMPRSS12, ADRB3, SMIM35,
PLXNB3, SUSD1, TIGAR, FCER2, OTOP1, ELL3, ANKRD30A, CREB3L3, CFAP157, CFB, KRT23, AMER2, SLC44A5, FGF10, VSIG8, MCHR2, PXT1, ADGRG7, PCP2, HES1, ANXA2R, SYSRN, SECTM1, DNMT3L, TAS2R43,
TNFRSF14, CEACAM8, DDI1, MYO1G, CLEC10A, PTTG2, ATP4B, RAET1E, POLI, SPINT3, VPS13B, KLK6, CYP2A6, DOK2, TM4SF1, BNIP5, CLEC6A, MMP10, TARBP1, PUDP, XCL2, MFAP2, NEUROD4, GOLGA8Q, PYHIN1,
MMP12, UMOD, FOLR3, BSX, FAM240C, PAPPA2, SLC51B, ZC3H11B, TKFC, GUCA1C, H4C3, APOD, OR56A3, C1QTNF4, CFAP276, C9, ACOX3, ACVRL1, ZNF648, TRARG1, PPCDC, CBLN3, KNCN, MICOS10, P2RX3,
CACNA1S, SPDYE11, ANKRD44, OR5B12, SCN2A, FABP1, UBE3B, ZNF705D, RIT2, LARP7, CES4A, MFAP3L, CHRNG, GALP, SPEM1, PRSS54, KCNA1

Silenced gene: ZFP37
